# Chlorhexidine (diacetate)_SNU-1

Organism: Homo sapiens
Source: Harmonizome dataset Tahoe Therapeutics Tahoe 100M Perturbation Atlas
Set type: drug perturbation
Association: gene-drug perturbation associations by differential expression of gene following drug perturbation
Measurement: gene expression by RNA-seq

Chlorhexidine (diacetate) perturbation in SNU-1 cell line (Tahoe Therapeutics)

Increased expression (100):
EGFR TXNRD1 PDGFC HNRNPA1 ENOX1 EEF2 PDE4D PYGB RPS12 VCL NCEH1 CRIM1 SAMD4A RPL3 ADAM10 NFAT5 SERPINB1 STAT1 LDHA RPL26 ZNF608 PPP3CA TMEM65 SMYD3 EIF2S2
LPP RPL23 HDAC9 SRRM2 IMMP2L SET RPS3 ENO1 LOXL3 TBC1D5 N4BP2L2 MACF1 MYO5C ZNF292 PPP1R15A SENP6 ZBTB20 COG5 GLI2 RPL35A APP RPL37A SOX6 CSDE1 EEF1A1
KIF5B PRELID2 GOLGA4 EXT1 RPS2 TM4SF1 LUC7L2 TGFBR3 ANKRD12 HSPA8 HSP90AB1 GSK3B OSMR AKAP9 CDC42BPA PLEKHA4 NQO1 ANXA1 KLC1 TRERF1 PRRC2C RTN4 TNRC6B PIWIL1 EZR
RBM39 YBX3 WARS1 SFPQ BPTF LUC7L3 FHAD1 KLF3 EIF2AK2 EIF4B SPTAN1 SMAD6 RIGI XKR6 CENPF DPYD RABGEF1 GSE1 CHD9 EEF1G XPOT AMOTL2 NFE2L1 VGLL4 MYL6

Decreased expression (100):
- GAPDH (glyceraldehyde-3-phosphate dehydrogenase)
- PTMA (prothymosin alpha)
- PDE4B (phosphodiesterase 4B)
- DLG1 (discs large MAGUK scaffold protein 1)
- RBMS3 (RNA binding motif single stranded interacting protein 3)
- SCD (stearoyl-CoA desaturase)
- SSBP2 (single stranded DNA binding protein 2)
- HSPA5 (heat shock protein family A (Hsp70) member 5)
- TPT1 (tumor protein, translationally-controlled 1)
- ERO1A (endoplasmic reticulum oxidoreductase 1 alpha)
- ACTG1 (actin gamma 1)
- AHNAK (AHNAK nucleoprotein)
- CCND1 (cyclin D1)
- CPED1 (cadherin like and PC-esterase domain containing 1)
- DIAPH3 (diaphanous related formin 3)
- CYB5B (cytochrome b5 type B)
- POTEF (POTE ankyrin domain family member F)
- PKM (pyruvate kinase M1/2)
- TRPM7 (transient receptor potential cation channel subfamily M member 7)
- ECT2 (epithelial cell transforming 2)
- BMP2K (BMP2 inducible kinase)
- PPP6R3 (protein phosphatase 6 regulatory subunit 3)
- RPS23 (ribosomal protein S23)
- RFC3 (replication factor C subunit 3)
- MINDY2 (MINDY lysine 48 deubiquitinase 2)
- IARS1 (isoleucyl-tRNA synthetase 1)
- TMEM135 (transmembrane protein 135)
- HSPB1 (heat shock protein family B (small) member 1)
- S100A4 (S100 calcium binding protein A4)
- FNDC3B (fibronectin type III domain containing 3B)
- MTHFD1L (methylenetetrahydrofolate dehydrogenase (NADP+ dependent) 1 like)
- CAMTA1 (calmodulin binding transcription activator 1)
- TAF1D (TATA-box binding protein associated factor, RNA polymerase I subunit D)
- GNB1 (G protein subunit beta 1)
- WDR45B (WD repeat domain 45B)
- RPS25 (ribosomal protein S25)
- RAB3GAP1 (RAB3 GTPase activating protein catalytic subunit 1)
- CALM2 (calmodulin 2)
- UNC13A (unc-13 homolog A)
- FAM162A (family with sequence similarity 162 member A)
- NUCKS1 (nuclear casein kinase and cyclin dependent kinase substrate 1)
- HSP90B1 (heat shock protein 90 beta family member 1)
- DEK (DEK proto-oncogene)
- RPS6 (ribosomal protein S6)
- TRPC4AP (transient receptor potential cation channel subfamily C member 4 associated protein)
- CUX1 (cut like homeobox 1)
- LRPPRC (leucine rich pentatricopeptide repeat containing)
- RPS16 (ribosomal protein S16)
- TUBA1B (tubulin alpha 1b)
- BMP10 (bone morphogenetic protein 10)
- PFKFB4 (6-phosphofructo-2-kinase/fructose-2,6-biphosphatase 4)
- LARS1 (leucyl-tRNA synthetase 1)
- ZNF638 (zinc finger protein 638)
- HSP90AA1 (heat shock protein 90 alpha family class A member 1)
- INPP4B (inositol polyphosphate-4-phosphatase type II B)
- INSIG2 (insulin induced gene 2)
- ZCCHC7 (zinc finger CCHC-type containing 7)
- VDAC1 (voltage dependent anion channel 1)
- P4HB (prolyl 4-hydroxylase subunit beta)
- CCNI (cyclin I)
- SLC1A3 (solute carrier family 1 member 3)
- HP1BP3 (heterochromatin protein 1 binding protein 3)
- USP34 (ubiquitin specific peptidase 34)
- NSD2 (nuclear receptor binding SET domain protein 2)
- PPDPF (pancreatic progenitor cell differentiation and proliferation factor)
- EIF4A1 (eukaryotic translation initiation factor 4A1)
- MLLT10 (MLLT10 histone lysine methyltransferase DOT1L cofactor)
- HNRNPK (heterogeneous nuclear ribonucleoprotein K)
- SLC25A36 (solute carrier family 25 member 36)
- RPS24 (ribosomal protein S24)
- RPL28 (ribosomal protein L28)
- AP3B1 (adaptor related protein complex 3 subunit beta 1)
- MARK3 (microtubule affinity regulating kinase 3)
- ANKFN1 (ankyrin repeat and fibronectin type III domain containing 1)
- DHX36 (DEAH-box helicase 36)
- HMGB1 (high mobility group box 1)
- ATAD2 (ATPase family AAA domain containing 2)
- THOC2 (THO complex subunit 2)
- TXNIP (thioredoxin interacting protein)
- MKLN1 (muskelin 1)
- RPLP0 (ribosomal protein lateral stalk subunit P0)
- ATP1B3 (ATPase Na+/K+ transporting subunit beta 3)
- TUBB (tubulin beta class I)
- RPL19 (ribosomal protein L19)
- RPL32 (ribosomal protein L32)
- IGF2 (insulin like growth factor 2)
- RBM3 (RNA binding motif protein 3)
- RPS5 (ribosomal protein S5)
- RAB18 (RAB18, member RAS oncogene family)
- SCAF11 (SR-related CTD associated factor 11)
- CSE1L (chromosome segregation 1 like)
- ZCCHC8 (zinc finger CCHC-type containing 8)
- TPI1 (triosephosphate isomerase 1)
- MBNL1 (muscleblind like splicing regulator 1)
- UBE2K (ubiquitin conjugating enzyme E2 K)
- FUS (FUS DNA/RNA binding protein)
- GATAD2A (GATA zinc finger domain containing 2A)
- RPL27A (ribosomal protein L27a)
- PDE7B (phosphodiesterase 7B)
- CCT4 (chaperonin containing TCP1 subunit 4)
